Organism: Mus musculus (genes given as human orthologs)
Source: ChEA3 benchmark signatures
Content: genes that go down after a single transcription factor is knocked out, knocked down or overexpressed (GEO study)

Genes (246):
MTARC2, MUC1, SLC25A39, TUBB2B, LDHA, JUN, ZFP36, GLO1, PON1, WFDC2, CEBPA, CAV1, CLDN10, ALAS2, COL6A2, GSTM1, LIMD2, RPL36AL, BEX1, GJA1, CD3D, CLIC3, KLF10, CDH1, ATP6V0E1,
RPS28, MID1IP1, NDUFV3, ARHGDIA, OSGIN1, DBI, RHOB, H6PD, CTDSP1, MTCH1, SNHG8, TMEM176A, RAG1, H2AJ, GPX2, NDUFA12, HSP90AB1, PRR15L, DUSP1, PLIN2, PLEKHB1, ACO2, RPL37A, RPL23, UBC,
S100A11, TKT, NOCT, PEBP1, HSPB1, JUNB, PHLDA1, LDHB, NFKBIA, SNX17, CYP2S1, CD24, CBR3, C6, BAG1, TMBIM6, NDUFA1, MGP, SLC34A2, LAMP1, CHCHD10, SGPP2, ELOB, MAP1LC3A, COX6B1,
TMEM98, SDC4, FAH, SPINT2, RPSA, TINAG, SCGB3A1, AGER, BSG, CXCL17, RPL8, CDKN1C, RPL18A, FOSB, FADS1, TUFT1, C3, ACAT2, COX5A, CLDN4, ALDH1A1, H2BC4, RPLP0, NDUFA2, UBA52,
PTPRF, TAF10, POLR2A, PGD, ALDH3A1, MIEN1, NPC2, CCNL1, NUDC, BTG2, TPPP3, EEF2, ACSL5, PRDX6, PRSS8, COL6A1, ELOVL1, TCEAL9, RPL14, RPS26, KLF6, SFN, SELENOW, STARD10, TUBA4A,
PROM1, DDIT4, FOS, ABCC3, YWHAE, FABP5, DNTT, RNF186, TMEM50B, ABCD3, CITED2, PCBP2, NR2F6, LPCAT1, EGR1, LRP10, CRIP1, TXNIP, NDUFA13, ATP6V0D1, ATP5F1D, NAXE, SCGB3A2, LAPTM4B, PHC2,
HP, GCLC, RPL21, RPS29, TMEM212, STAT3, ATP10D, REG3G, PYGB, CCND1, SCNN1B, IER3, GSTP1, UQCRB, POLR2L, ACOXL, IRX3, TMEM176B, ACOT7, KRT19, IGFBP5, RPS13, ABCA3, CRIP2, SELENBP1,
COX6A1, ALAS1, HMGCS1, PPP2R1A, NDUFB11, AK7, POLR2I, GSTM2, SOX2, SELENOP, RPLP2, BPIFB1, PNRC1, ST14, PSENEN, TUBA1B, KRT8, TCP1, TUBA1A, TMA7, IER2, KLF2, SOD1, SCNN1A, EFEMP1,
SQLE, GSN, CYB5A, SOCS3, EIF3F, TST, GSTK1, HDC, MYH14, ROMO1, PLTP, VCP, GPX4, TECR, BCAM, CNDP2, DCN, GPX1, BHLHE40, NUPR1, COL3A1, TMEM109, ITIH4, GABARAP, CYP4B1,
CFAP144P1, S100G, RPS11, PPID, ELOF1, ATP5MC3, ARL3, FOXA2, DRC12, IRF1, GPAM, COX7A2, ICAM1, FASN, TMC4, LYPD2, RPL38, RIPK4, DYNLRB2, CP, RPL23A

Experiment: STAT3 DEFICIENCY MOUSE GSE6846 CREEDSID GENE 85 DOWN
